# GSE158834 7 V 3 PALMITIC ACID HUMAN (part 1 of 2)

Organism: Homo sapiens
Source: Enrichr library RummaGEO DrugPerturbations 2025
Set type: genes differentially expressed after treatment with a drug or compound
Resource: https://rummageo.com/

Up-regulated or higher (1924):
AAAS, AAMDC, AAR2, AARS2, ABCB1, ABCB7, ABCC4, ABCC5, ABCG1, ABHD2, ABHD6, ABLIM1, ABRACL, ABRAXAS2, ACAD8, ACADM, ACADVL, ACO1, ACP6, ACSF3, ACTL6A, ACTN4, ACTR10, ACTR1A, ACTR6,
ADAM22, ADAM23, ADAMTS15, ADAMTS2, ADAT2, ADCK1, ADD3, ADGRA3, ADGRB3, ADGRG6, ADGRL2, ADGRL3, ADH5, ADI1, AFAP1, AFAP1L2, AFDN, AGBL5, AGFG1, AGGF1, AGK, AGPAT2, AGPAT3, AGPS, AGRN,
AGTRAP, AIF1L, AIFM1, AIMP1, AK1, AKAP12, AKR1B10, ALAD, ALDH16A1, ALDH7A1, ALG3, ALG5, ALG8, ALKBH8, AMBRA1, AMMECR1, AMPH, AMZ2, ANAPC16, ANAPC5, ANAPC7, ANGEL1, ANK3, ANKEF1, ANKLE2,
ANKRD40, ANKRD46, ANKRD52, ANKS1A, ANLN, ANO5, ANO8, ANP32A, ANXA11, ANXA7, AP1G1, AP1S1, AP1S3, AP2S1, AP3S2, APBA2, APBB1, APH1B, APOOL, APRT, ARAF, ARF3, ARFGEF1, ARHGAP11A, ARHGAP17,
ARHGAP18, ARHGAP21, ARHGAP28, ARHGEF1, ARHGEF16, ARHGEF39, ARHGEF6, ARL6, ARL6IP4, ARL6IP5, ARL8B, ARMC7, ARMC9, ARMCX5, ARMCX6, ARPC2, ARPIN-AP3S2, ARPP19, ARSG, ARV1, ASAH2B, ASB13, ASF1A, ASPM, ASRGL1,
ASXL1, ATF5, ATF6B, ATF7IP2, ATP10D, ATP11A, ATP13A2, ATP2B4, ATP5F1D, ATP5IF1, ATP5MC1, ATP5ME, ATP5MF, ATP6V1C1, ATP8B1, ATP8B2, ATP9A, ATPAF1, AUP1, AURKA, AVEN, B4GALT7, B4GAT1, BACE1, BACE2,
BAG6, BAK1, BATF3, BAZ2A, BCAN, BCAT2, BCCIP, BCHE, BCKDK, BCL2L12, BCORL1, BCS1L, BDH2, BEND7, BEX2, BEX3, BICD2, BID, BIRC5, BLMH, BMS1, BOD1, BOLA3, BORCS8, BRD3OS,
BRD8, BRPF3, BTN3A1, BTN3A2, BTRC, BUB1B, BZW2, C11orf58, C17orf75, C1orf115, C1orf159, C1QL1, C21orf58, C2CD5, C5orf63, C8orf82, CA2, CACFD1, CACTIN, CADM4, CALCOCO1, CALD1, CALM1, CALM2, CALM3,
CAMK2G, CAMK4, CAMTA1, CAND2, CANT1, CAPN2, CAPN5, CAPRIN1, CARMIL1, CASP3, CASP7, CASP8, CAV1, CBR3, CBX1, CC2D1A, CC2D2A, CCAR1, CCDC117, CCDC125, CCDC138, CCDC22, CCDC28B, CCDC3, CCDC34,
CCDC50, CCDC57, CCDC68, CCDC86, CCDC88A, CCDC90B, CCNB1, CCNB2, CCND1, CCND3, CCNI, CCT3, CCT4, CCT6A, CCT7, CCT8, CD109, CD302, CD83, CD9, CDC20, CDC37, CDC42, CDCA7, CDH12,
CDHR1, CDIP1, CDK12, CDK5, CDK5RAP1, CDKN2A, CDKN2B, CDKN2C, CDR2, CELF2, CEMIP2, CENPA, CENPF, CENPM, CENPS-CORT, CENPW, CEP152, CEP164, CEP290, CEP57L1, CEP76, CEP78, CETN2, CETN3, CFL2,
CGN, CHAC2, CHCHD1, CHCHD7, CHD4, CHDH, CHID1, CHML, CHMP4B, CHMP6, CHORDC1, CHRAC1, CHST14, CIAO2A, CINP, CIPC, CIZ1, CKAP2L, CLCN3, CLCN4, CLDN1, CLDN12, CLINT1, CLPB, CLPTM1,
CLSTN1, CMSS1, CMTR1, CNIH4, CNOT11, CNTNAP2, COA1, COA3, COA7, COG2, COG4, COL1A1, COL4A1, COL4A5, COL4A6, COMMD1, COMMD2, COMMD3, COMMD7, COPS4, COPS7B, COPZ1, COQ3, COQ5, COQ8A,
CORO6, COTL1, COX16, COX4I1, COX7A2, COX7A2L, COX7C, COXFA4, CPE, CPM, CPNE2, CPNE3, CPPED1, CPSF3, CPSF4, CPVL, CR2, CRBN, CREBL2, CRTAP, CRYZ, CSDE1, CSRNP2, CSTF2, CSTF2T,
CSTPP1, CTDSP1, CTDSPL, CTNNB1, CTNNBIP1, CTNND1, CTPS1, CTSA, CTSC, CTSH, CTSO, CTSV, CTXN1, CUL1, CUL2, CUL7, CUL9, CWC15, CXADR, CXXC5, CYB5A, CYB5R1, CYB5R5, CYFIP1, CYP2R1,
CYP4V2, CYP4X1, DAAM1, DAB2, DAB2IP, DAPK1, DARS2, DBF4, DBF4B, DBN1, DCAF7, DCTD, DCTN1, DDX1, DDX18, DDX23, DDX5, DDX52, DEF8, DENND4B, DEPDC1B, DERPC, DFFA, DGAT1, DGKZ,
DHFR, DHRS11, DHRS4, DHRS4L2, DHRS7, DHX15, DHX16, DHX29, DHX30, DIMT1, DIS3L, DIXDC1, DLG5, DLGAP5, DLX4, DMAC1, DMAP1, DMXL2, DNAAF10, DNAH14, DNAJA1, DNAJB2, DNAJC10, DNAJC11, DNAJC12,
DNAJC13, DNAJC15, DNAJC16, DNAJC18, DNAJC2, DNAJC24, DNAJC5, DNMT3B, DNPH1, DOCK1, DOK3, DOLK, DOP1B, DPAGT1, DPEP2, DPF1, DPH1, DPH2, DPH5, DPH6, DPP8, DPY19L1, DPY19L4, DPY30, DSG2,
DSTN, DSTYK, DTD1, DTYMK, DUS1L, DUSP22, DUSP3, DUT, DYNC1I2, DYNC1LI2, DYNC2I2, DYNC2LI1, DYNLL1, DYNLL2, DYRK3, ECD, ECE1, ECI2, ECT2, EDC4, EDNRA, EEF1AKMT2, EEF2KMT, EEFSEC, EFHD1,
EFHD2, EFNB3, EFR3A, EFTUD2, EGFLAM, EHD3, EHMT2, EI24, EIF2B3, EIF2B5, EIF3B, EIF4E, EIF4E2, EIF4E3, EIF4EBP2, EIF4G1, EIF4G2, ELOB, ELOVL2, ELOVL6, ELP2, EMB, EMC1, EMC10, EML2,
EML4, EMP2, ENC1, ENDOD1, ENGASE, ENKD1, ENOX2, ENSA, ENTPD1, ENTPD6, ENTPD7, ENTREP3, ENY2, EPB41L2, EPHA8, EPHX1, EPM2AIP1, EPS8, ERAL1, ERAP2, ERBB2, ERC2, ERCC1, ERGIC1, ERP44,
ERVMER34-1, ESPL1, ETHE1, ETNPPL, EXO5, EXOC2, EYA4, EZR, F8A1, FA2H, FAAP100, FAH, FAHD2A, FAM111B, FAM114A2, FAM120A, FAM124A, FAM168A, FAM217B, FAM222A, FAM222B, FAM229B, FAM234A, FAM241A, FAM78A,
FAM81A, FAN1, FANCM, FARSB, FASTK, FASTKD1, FASTKD2, FBF1, FBXO9, FCSK, FECH, FEZ2, FGFR1, FIG4, FITM2, FKBP1A, FKBP5, FKTN, FLOT1, FLOT2, FMNL2, FMNL3, FNDC10, FOCAD, FOXO4,
FRA10AC1, FRMPD4, FSD1, FTSJ1, FTSJ3, FUBP1, FUS, FXN, FYCO1, FYTTD1, FZD4, FZR1, G3BP1, G3BP2, GABARAPL2, GADD45GIP1, GALE, GALM, GALNT12, GALNT15, GALNT6, GAMT, GASK1A, GCHFR, GDPD5,
GEMIN5, GEMIN6, GEMIN7, GFM2, GFUS, GGACT, GGCX, GGH, GHDC, GINS2, GINS3, GJA1, GJB7, GLB1L2, GLDC, GLI4, GLRX, GLT8D2, GLTP, GLYAT, GMIP, GMPR, GNA11, GNAI2, GNB1,
GNB4, GNG10, GNG11, GNG12, GNG7, GNL3, GOLGA2, GOLM1, GORASP1, GOSR1, GOT2, GPAT4, GPATCH4, GPC3, GPC4, GPKOW, GPM6B, GPN1, GPR176, GPR37, GPRC5B, GPX3, GRB14, GREB1L, GRN,
GRTP1, GRWD1, GSDME, GSK3A, GSN, GSPT1, GSPT2, GSTCD, GSTO1, GSTZ1, GTF2H4, GTF2H5, GTF2I, GTF3C2, GTF3C3, GTF3C5, GTF3C6, GTPBP3, GTPBP8, GUCY1B1, H1-10, HADHA, HADHB, HAUS1, HAUS5,
HAX1, HCCS, HCFC1R1, HDAC5, HDAC8, HDDC2, HDDC3, HDGF, HEATR5A, HECTD3, HELZ2, HEMK1, HEXB, HGH1, HGS, HGSNAT, HIF1AN, HIGD2A, HINT2, HIPK2, HIRIP3, HMBS, HMG20A, HMG20B, HMGA2,
HMGB1, HMGCL, HMGN2, HMMR, HNRNPA1, HNRNPA2B1, HNRNPA3, HNRNPC, HNRNPD, HNRNPDL, HNRNPH1, HNRNPH3, HNRNPK, HNRNPM, HNRNPU, HOOK1, HOXA13, HOXB13, HOXD13, HP1BP3, HPGD, HPSE, HS1BP3, HS6ST2, HSD17B10,
HSD17B4, HSP90AB1, HSPA1A, HSPA1B, HSPA4, HSPA8, HSPA9, HSPD1, HSPH1, HTATSF1, HYPK, ICOSLG, IDS, IER3IP1, IFI35, IFIT1, IFNGR2, IFRD2, IFT46, IFT54, IFT56, IFT88, IFTAP, IGDCC3, IGF2BP2,
IGF2BP3, IGFBP2, IGFBPL1, IGSF9B, IL17RD, IL1RAP, IL27RA, ILK, INCENP, INO80C, INTS5, INTS8, IPO4, IPO7, IPO8, IQGAP2, IQGAP3, IRF2, ISOC1, ITGA1, ITGA3, ITGA5, ITGA6, ITGA8, ITGB3BP,
ITSN1, ITSN2, IWS1, JAKMIP2, JMJD8, JPT1, JRK, JTB, JUP, KANSL1, KAT14, KAT2A, KATNB1, KBTBD6, KBTBD7, KCNH8, KCNK5, KCNN4, KCTD12, KCTD17, KCTD20, KCTD21, KDELR2, KDELR3, KDM1A,
KDM8, KDSR, KHSRP, KIAA0586, KIDINS220, KIF11, KIF14, KIF20A, KIF20B, KIF23, KIF3B, KIF3C, KIF4A, KIF5B, KIF6, KIFBP, KIFC1, KIT, KLF11, KLHDC3, KLHDC9, KLHL13, KLHL14, KLHL5, KPNA1,
KPNA2, KPNA5, KRI1, KRT222, KRTCAP2, LACTB, LAMA4, LAMTOR5, LANCL1, LAPTM4B, LARS2, LAS1L, LASP1, LDLR, LDLRAD3, LDLRAP1, LEO1, LETM1, LGALS8, LGI2, LGR4, LHFPL2, LHFPL6, LIN28B, LIN9,
LMBRD2, LMNA, LMNB1, LMNB2, LMX1B, LONP2, LPCAT2, LPCAT4, LRFN1, LRIG1, LRP2, LRR1, LRRC20, LRRC34, LRRC59, LRRIQ1, LRRK1, LSM10, LSM14A, LSM5, LSM6, LSR, LTA4H, LUC7L, LXN,
LY6E, LZTFL1, LZTR1, MAB21L1, MACROH2A1, MACROH2A2, MAGED1, MAGED2, MAGEH1, MAGT1, MAML3, MAN2C1, MANSC1, MAP2K3, MAP2K6, MAP3K10, MAP3K20, MAP3K4, MAP3K6, MAP3K7, MAP4K4, MAPKAPK3, MAPRE2, MARCHF5, MARCHF8,
MARK2, MARS1, MARVELD1, MATK, MATR3, MB21D2, MBNL1, MBTPS2, MCF2L, MCMBP, MCTP2, MCTS1, MDC1, MDH1, MED16, MED20, MED23, MED24, MED29, MEGF8, MEIS3, MEN1, MESD, METAP2, METTL26,
METTL5, MEX3A, MFSD1, MGAT4B, MGRN1, MICAL2, MICOS13, MICU1, MIF4GD, MINDY2, MIPEP, MIS18A, MITF, MKKS, MKRN2, MKS1, MLEC, MLF1, MLH1, MLLT1, MLLT6, MMACHC, MMGT1, MMP15, MMP24OS,
MNAT1, MOB3A, MOCOS, MOCS1, MON1A, MORC2, MORF4L1, MORF4L2, MORN2, MOXD1, MPHOSPH6, MPLKIP, MPP2, MPZ, MPZL2, MRAP2, MRFAP1, MRFAP1L1, MRPL1, MRPL11, MRPL15, MRPL16, MRPL19, MRPL3, MRPL30,
MRPL35, MRPL39, MRPL40, MRPL41, MRPL42, MRPL44, MRPL46, MRPL48, MRPL50, MRPL54, MRPL58, MRPL9, MRPS10, MRPS11, MRPS16, MRPS2, MRPS23, MRPS25, MRPS26, MRPS31, MRPS33, MRTO4, MSI2, MSL3, MSRB3,
MT2A, MTA2, MTBP, MTCH1, MTIF2, MTLN, MTM1, MTMR1, MTMR2, MTREX, MYCBP, MYCBP2, MYCL, MYO5A, MYORG, NAAA, NAALAD2, NACC1, NANOS1, NAP1L2, NAPEPLD, NASP, NBAS, NCAM1, NCAPD2,
NCEH1, NCK2, NCLN, NCOA3, NCOA5, NDC1, NDC80, NDFIP1, NDRG2, NDST4, NDUFA1, NDUFA12, NDUFA2, NDUFA5, NDUFA9, NDUFAB1, NDUFB10, NDUFB11, NDUFB3, NDUFC1, NDUFC2, NDUFS4, NDUFS5, NDUFS7, NDUFV2,
NECAP2, NECTIN1, NEDD4, NEDD4L, NEK3, NEK7, NELFB, NEU3, NFATC1, NFATC2IP, NFE2L3, NFU1, NHLRC2, NHLRC3, NHSL3, NIN, NIPSNAP3A, NKAP, NKIRAS2, NLE1, NLK, NME1, NME5, NME6, NMT1,
NMT2, NOC2L, NOL12, NOL6, NOL8, NOTCH2, NPTX1, NPY1R, NREP, NRG2, NRGN, NRIP1, NRIP3, NRP1, NRP2, NSA2, NSF, NSFL1C, NSMCE4A, NT5DC1, NUCKS1, NUDT12, NUDT13, NUDT16, NUDT3,
NUDT9, NUF2, NUP188, NUP205, NUP85, NUP93, NUS1, NUTM2D, NVL, NXT2, OAF, OAS3, OAZ2, OCRL, ODAD2, ODF2L, OGA, OGFOD3, ORAI2, ORC4, ORMDL3, OSBPL10, OSBPL1A, OSBPL7, OSGEP,
OSGEPL1, OST4, OXCT1, P3H2, P3H4, PA2G4, PABIR2, PABPC4, PAF1, PAK1IP1, PAK4, PALD1, PALM2AKAP2, PAQR5, PARP1, PARP12, PARP4, PARVA, PBK, PCBD1, PCBD2, PCDH7, PCDHGA11, PCDHGC3, PCSK5,
PCYT1A, PDE12, PDIA5, PDLIM1, PEG10, PEMT, PERP, PES1, PEX11B, PEX12, PEX13, PEX14, PEX19, PEX3, PFDN6, PFN2, PGBD1, PGM2L1, PHB1, PHF6, PHIP, PHKB, PHYH, PI4KB, PIAS3,
PICALM, PIEZO2, PIF1, PIGK, PIGM, PIGO, PIGQ, PIGS, PIGU, PIGW, PIGY, PIK3C2A, PIK3C2B, PIKFYVE, PIN4, PIP5K1C, PITRM1, PITX1, PJA1, PKIG, PKN2, PLA2G4A, PLAC1, PLAGL2, PLAT,
PLCB1, PLCG2, PLCH1, PLEKHA1, PLEKHB1, PLEKHM1, PLEKHM3, PLK1, PLOD3, PLPP6, PLPPR2, PM20D1, PMP22, PMVK, PNO1, PNPT1, PNRC2, POC1B-GALNT4, PODXL2, POFUT1, POGLUT3, POLD2, POLE2, POLK, POLR1G,
POLR1H, POLR2E, POLR2K, POLR2L, POLR3E, POLR3G, POLR3H, POMGNT2, POMT2, PON2, PPFIBP1, PPIB, PPIC, PPIL1, PPIP5K1, PPIP5K2, PPP1CC, PPP1R14B, PPP1R14C, PPP1R16B, PPP2R1B, PPP2R2C, PPP3CB, PPP4R1, PPRC1,
PPT1, PRAME, PRCC, PREB, PRELID2, PRIM1, PRKAR1B, PRKD2, PRKD3, PRMT2, PRMT2IP, PRMT6, PRMT7, PRNP, PROC, PROS1, PROSER1, PROSER2, PROSER3, PRPF19, PRPS2, PRPSAP1, PRR11, PRRG1, PRRT3,
PRSS23, PRUNE1, PRUNE2, PRX, PSMB1, PSMB6, PSMD1, PSMD10, PSMD11, PSMD13, PSMD2, PSMD3, PSME3, PSMF1, PSMG2, PSRC1, PSTPIP2, PTBP1, PTEN, PTGES2, PTGR1, PTK7, PTMA, PTPN6, PTPRD,
PTRHD1, PTTG1, PUDP, PUF60, PUS7, PWWP3A, PXDC1, PXDN, PXK, PXMP2, PXMP4, PYCR1, PYCR3, PYDC1, PYGB, PYURF, QDPR, QPCT, QPRT, QTRT2, R3HCC1, RAB10, RAB13, RAB27B, RAB29,
RAB30, RAB33B, RAB3GAP1, RAB8A, RABAC1, RABGGTB, RABL6, RAD17, RAD50, RAI1, RAI2, RALB, RANBP6, RANGAP1, RAP1GAP2, RAPGEFL1, RARS1, RASL10B, RASL11A, RASSF3, RASSF6, RBBP5, RBBP9, RBL1, RBL2,
RBM12, RBM12B, RBM25, RBM28, RBM3, RBM4, RBM41, RBM42, RBM45, RBMXL1, RBP7, RCC2, RDH11, REEP5, REPS1, REPS2, RERE, REX1BD, REXO1, REXO2, RHOA, RHPN1, RIC8A, RIMKLB, RIMS4,
RINT1, RIOX2, RNASE3, RNASEH2A, RNASEH2C, RNASEL, RNASET2, RNF128, RNF141, RNF157, RNF187, RNF2, RNF26, RNF40, RNPEP, RPA3, RPAP3, RPP21, RPS27A, RPS27L, RPS6KA4, RPTOR, RPUSD1, RRP15, RRP36,
RRS1, RSAD1, RSRC1, RTL5, RTL8B, RTL8C, RTN4, RUMY2, RUSF1, RUVBL1, RWDD1, S100A10, S100A11, S100A13, S1PR3, SAAL1, SACK1D, SAE1, SAMD9, SAPCD2, SAR1A, SAR1B, SCAF1, SCML2, SCRIB,
SDHAF3, SEC11C, SEC13, SEC22B, SEC61A1, SEC61B, SEL1L3, SELENOF, SELENOH, SELENOM, SEM1, SEMA3A, SEMA4F, SEPTIN3, SEPTIN8, SERINC2, SERPINA2, SERPINB1, SERPINB6, SERPINH1, SETD1A, SETMAR, SF1, SF3B1, SF3B3,
SFPQ, SFXN4, SFXN5, SGMS2, SGSM3, SH3BGRL2, SH3BGRL3, SH3BP5, SH3D19, SH3GL1, SH3GL2, SH3GL3, SH3KBP1, SHCBP1, SHTN1, SIPA1L3, SKA2, SKP1, SLC12A9, SLC16A2, SLC18B1, SLC19A1, SLC22A17, SLC25A12, SLC25A23,
SLC25A24, SLC25A30, SLC25A39, SLC25A43, SLC25A48, SLC27A4, SLC29A1, SLC29A3, SLC2A12, SLC31A2, SLC33A2, SLC35A1, SLC35A3, SLC35A4, SLC35B1, SLC35B2, SLC35B4, SLC35E2B, SLC36A1, SLC37A3, SLC38A9, SLC39A11, SLC39A4, SLC39A6, SLC44A5,
SLC45A4, SLC46A1, SLC4A11, SLC4A2, SLC5A3, SLC5A6, SLC67A2, SLC6A17, SLC6A4, SLC7A6, SLC9A1, SLC9A7, SLC9A9, SLIT2, SLITRK3, SLITRK5, SLPI, SLX4, SMARCD1, SMARCD2, SMARCE1, SMC4, SMG8, SMIM12, SMIM30,
SMIM8, SMPDL3B, SNAPC2, SNAPC3, SNAPIN, SND1, SNRNP70, SNRPA, SNRPD2, SNRPD3, SNUPN, SNX1, SNX10, SNX12, SNX14, SNX15, SNX17, SNX18, SNX19, SNX2, SNX3, SNX33, SNX8, SON, SORBS1,
SORBS2, SORD, SOX13, SP8, SPA17, SPAG16, SPAG5, SPC24, SPCS2, SPOUT1, SPRED1, SPRED2, SRBD1, SRD5A3, SRP68, SRPRA, SRPRB, SRPX, SRSF1, SRSF2, SRSF3, SRSF8, SS18, SSBP1, SSBP4,
SSR1, SSRP1, SSU72, ST20-MTHFS, ST3GAL2, ST8SIA4, STAM, STARD5, STAT1, STEAP3, STIP1, STK10, STK24, STK33, STK36, STOM, STRADB, STT3A, STUB1, STX18, STX3, STX8, STXBP2, SUB1, SUCLG1,
SUCLG2, SUMF1, SUMO2, SVIP, SYCP2, SYK, SYMPK, SYNJ2, SYNJ2BP, SYPL2, SYT3, SYTL4, TACC3, TACO1, TAF6, TAF9B, TAFAZZIN, TAGLN2, TALDO1, TAMM41, TARDBP, TARS2, TASOR2, TBC1D13, TBC1D19,
TBC1D2B, TBC1D4, TBC1D8B, TBCC, TBCCD1, TBCK, TBPL1, TCF7L2, TCHP, TCTN3, TEAD2, TEAD4, TEP1, TESC, TEX15, TEX2, TEX261, TEX30, TEX9, TFAM, TFCP2L1, TGFBR3, THEM4, THEM6, THNSL2,
THOC2, THOC7, THOP1, THTPA, TIGD2, TIMM17B, TIMM21, TIMM50, TIMM8A, TIMP3, TKFC, TLN2, TM7SF3, TMA7, TMBIM1, TMBIM4, TMED1, TMED9, TMEM109, TMEM132A, TMEM14A, TMEM14B, TMEM14C, TMEM150C, TMEM167A,
TMEM168, TMEM175, TMEM177, TMEM184B, TMEM185B, TMEM214, TMEM242, TMEM245, TMEM254, TMEM255A, TMEM59, TMEM59L, TMEM67, TMEM74, TMEM98, TMOD1, TMOD2, TMPRSS4, TMSB10, TMSB15B, TMT1A, TMTC3, TMTC4, TMUB1, TNFRSF11A,
TNFRSF19, TNFRSF21, TNRC6A, TOMM5, TOMM6, TOP1, TOP2A, TOP2B, TOP3B, TOR1AIP2, TOR2A, TP53, TP53BP1, TP53I11, TP53I3, TPD52L1, TPGS2, TPM3, TPMT, TPRG1L, TPX2, TRAF3IP2, TRAK2, TRAM2, TRAPPC14,
TRAPPC3, TRAPPC8, TRDMT1, TRERF1, TREX2, TRIM14, TRIM21, TRIM27, TRIM41, TRIM44, TRIM52, TRIM56, TRIP4, TRIR, TRMT10B, TRO, TRPC4AP, TSEN2, TSFM, TSLIG3A, TSLIG3B, TSPAN13, TSPAN15, TSPAN33, TSPAN6

Study: GSE158834
